Screen: Response to IFNgamma in a Fitm2 mutant background in RenCa, Mutation: FITM2 (ETG228859) KO|IFNgamma 10.0 ng/mL
Species: Mus musculus
Database: BioGRID ORCS
Description: Genes with a positive Z-score confer increased proliferation in response to IFN-gamma upon KO, genes with a negative Z-score confer reduced proliferation in response to IFN-gamma upon KO
Cells: RenCa (Mouse kidney carcinoma cell)
Setup: Cytokine exposure, 24 Days, Mutation: FITM2 (ETG228859) KO|IFNgamma 10.0 ng/mL
Phenotype: cell proliferation
Library: mTKO (mouseTKO) (CRISPRn, knockout, Cas9)
Format: Pool, positive and negative selection
Genes scored: 18972
Analysis: DrugZ
Hit criterion: Score.3 (FDR) < 0.05 OR Score.5 (FDR) < 0.05
Study: Lawson KA (2020), PMID 32968282

Hits (513):
Trim32, Stub1, Parp10, Elovl1, Zfp148, Gclc, Sarnp, Rbmxl1, Rnf114, Cers2, Cnot9, Ube2k, Paxip1, Msmo1, Ptpn2, B4galt5, Psmg2, Kmt2a, Usp18, Cdkn2a, Rhbdd1, Gpx4, Zc3h14, Dhx36, Lin37,
Phip, Bcl2l1, Syncrip, Pphln1, Atl2, Eif4h, Steep1, Chmp5, Jmjd6, Tbpl1, Sap130, Trim33, Tmbim6, Gigyf2, Chp1, Ddi2, Tasor, Dyrk1a, Ptpn11, Gclm, Nudt2, Slc38a2, Nmi, Aip, Derl1,
Ctdnep1, Ppcs, Uxs1, Pcbp1, Peds1, Acly, Chmp1a, Sec24c, Tmem38b, Map2k7, Phf6, Xbp1, Sin3b, Nmnat1, Chic2, Vcl, Ppcdc, Ube2n, Parp9, Nadk, Prune1, Asb3, Socs1, Ell, Ero1a,
Zfp638, F11r, Tas2r108, Nipa2, Ddx5, Ifi35, Btaf1, Retreg3, Brms1l, Slc25a1, S100pbp, Mphosph8, Pax8, Tecr, Tjp1, Fyttd1, Nsd2, Rnh1, Xpr1, Map2k4, Hsd17b12, Fasn, Ube3a, Kpna4, Selenoi,
Atp6v1e2, Ptpn1, Nudt5, Abcb10, Ubac2, Trap1, Arel1, Unc45a, Pcbp2, Pgrmc1, Stxbp3, Wbp2nl, Fam91a1, Abcc1, Lonrf3, Stag2, Sall1, Fbxl18, Smg1, Ccm2, Mbtps1, 100859929, Mecr, Banp, Cfap184,
Nucleolin, Cpsf2, Ybey, Mcph1, Lhx5, Rad23a, Ddx31, Rpl19, Memo1, Smarca5, Coa6, Ascc2, Sumo3, Mbnl1, Ubxn6, Dlst, Cnksr1, Med19, Med1, Keap1, Vps13d, Sephs1, Cxxc1, Vhl, Mrps2,
Dnajc11, Trit1, Ptpn18, Ctps1, Hnrnpc, Ddx46, Cox6b1, Psme1, Mrrf, Thoc7, Lars2, Narf, Kpna6, Larp4, Ndufv1, Foxred1, D8Ertd738e, Csnk1a1, Vps52, Ap2b1, Ndufa1, Pex2, Ubr7, Ndufa13, Ttll4,
Ube2j1, Ecsit, Fto, Cers5, Yme1l1, Wdr48, Ndufaf4, Coa7, Pgap2, Faf1, Tmx2, Get3, Nap1l1, C2cd5, Eipr1, Taf4, Gpr85, Trir, Med18, Kpnb1, Elp2, Hexim1, Brd9, Poli, Sltm,
Anp32b, Smpd2, Bahd1, Hspa4, Ube2h, Mon2, Rab2a, Hnrnpa3, Yju2b, Serpinb10, Mbip, Vps41, Ston1, Cox19, Acad9, Cercam, Larp1, Klf16, Uqcr10, Med6, Ctnnbl1, Supt5, Mrgbp, Slc7a5, Prpf38b,
Kti12, H3f3b, Zfr, Psmd7, Ndufv2, Zc3h18, Cox10, Sf3a3, Azin1, Ndufa8, Rbm14, Cfap20, Cdyl, Hbs1l, Ndufs4, Rpl28, Ythdc1, Ndufb9, Coq2, Il2rg, Vim, Metap2, Tpr, Elp1, Insig1,
Mef2d, Smndc1, Pgk1, Emc8, Ociad1, Tcof1, Txnl4a, Piga, Fibp, Mcm2, H1f2, Fryl, Wdr12, Tex2, Phf8, Mcm3ap, Matr3, Otud6b, Ssb, Bend3, Nup50, Ptpa, Ubr5, Nsun5, Pcm1,
Snx14, Chd4, Paxx, St3gal6, Pigq, Miga2, Pex12, Supt7l, Spz1, Pdss1, Mrpl43, Gm10643, Casp8, Tmem209, Sumo1, Zranb2, Eif2b3, Spag7, Tfb1m, Mrm2, Sp3, Pus3, Tatdn2, Mkrn2, Rprd1b,
Ppp1r15b, E4f1, Pigb, Mindy3, Actr5, Irf9, Abcf3, Aagab, Arglu1, Sqstm1, Rbsn, Rsbn1, Ipo5, Mrpl50, Rnf40, Ash2l, Ndufaf5, Zc3hav1, Pex5, Sec13, Pex14, Ctu2, Supt6, Rbm12, Tbc1d20,
Pwp1, Tox4, Zfp106, Gfm2, Atp5f1a, Coq4, Vps39, Gbp7, Tm9sf2, Hapstr1, Sharpin, Srsf7, Adrm1, Ndufaf6, Hdac1, Usp9x, Elp6, Runx1, Eed, Tkt, Pex6, Hnrnpm, Psme3, Xpo5, Fntb,
Smarcad1, Ilf2, Cacul1, Snrnp40, Gan, Rtn3, Ino80b, Pcgf1, Snrpa, Fubp1, Elp4, Suz12, Ino80e, Med29, Hsd17b10, Cep43, Stoml2, Rps6kb1, Srm, Ube2w, Rtf1, Pprc1, Tfpt, Wdr82, Det1,
Ints6, Leo1, Larp7, Ormdl3, Rpl27a, Meaf6, Rnf31, Urm1, Zbtb35, Gle1, Ccnf, Cop1, Med23, Gcn1, Zfx, Polr1g, Ankrd52, Iigp1c, Rce1, Cebpb, Cic, Mab21l3, Vps54, Sf3b1, Thap11,
Med14, Mrto4, Huwe1, Nacc1, Tafazzin, Polr1e, Nf1, Pdss2, Inpp5k, Wdr26, Sod2, Vps18, Pex16, Denr, Mapk14, Cox18, Zeb1, Khdrbs1, Kdm1a, Ube2a, Ranbp1, Amd1, Pex1, Mga, Nf2,
Tent4b, Ifi47, Dnaaf5, Actr8, Cdc73, Med24, Sem1, Vps45, Pex3, Med10, Ptma, Tada3, Mocs3, Trim28, Med9, Runx2, Ino80, Cep350, Cabin1, Rbm33, Supt4a, Cd59a, Vps11, Cramp1, Dhx29,
Fkbpl, Map2k3, Usp24, Amotl2, Ptbp1, Nxf1, Mtrf1l, Nxt1, Seh1l, Ep300, Nono, Pex19, Rpe, Wac, Zbtb7a, Gm17334, Uchl5, Skic8, Cbfb, Ankrd49, Mta2, Gbp2, Taf5l, Nup42, Ccnc,
Scaf8, Ctr9, Kctd5, Csk, Atg3, Supt20, Pten, Vps33a, Ppp6c, Nfrkb, Tfap2a, Vps16, Atg16l1, Atg10, Pcnt, Ap2s1, Gabarapl2, Atg12, Bcap31, Ddx39b, Tada1, Irgm1, Taf6l, Atg7, Tada2b,
Atg5, Irgm2, Med13, Ppp2r3c, Hira, Med12, Setd1b, Irf1, Stat1, Ifngr2, Jak2, Ifngr1, Jak1
